Organism: Homo sapiens
Source: Enrichr library LINCS L1000 Chem Pert Consensus Sigs
Set type: genes differentially expressed after treatment with a drug or compound
Resource: https://maayanlab.cloud/sigcom-lincs/#/Download

Up-regulated or higher (245):
ABHD4 ACBD3 ADAMDEC1 ADI1 ADRB2 AEN ALDH2 ALDOC ALOX5 ANKRA2 ANXA4 AP1G2 AP1S2 APMAP APOL1 APOL2 ARG2 ASAH1 ASPN ATF3 ATP1A2 BAX BCL3 BEX1 BEX4
BHLHE41 BLCAP BLNK BTG2 BTG3 CAMK2N1 CAPG CASP3 CASP8 CCDC92 CCP110 CD52 CD9 CDC42EP3 CDK2AP1 CDKN1A CFB CIB1 CLEC2B CLEC7A CLGN CLU CPE CROT CST3
CSTA CSTB CXADR CXCL14 CXCL8 CYBRD1 DDB2 DES DHRS1 DHRS7 DNASE1L1 DSP DUSP14 DUSP5 EGR2 ELP5 ENPP4 EPS8L2 ETHE1 ETS2 FAM131A FAS FBXO2 FDXR FGFR3
FOSL2 FUCA1 G0S2 GAA GADD45A GCHFR GMPR2 GNPDA1 GRN GSDME HERC5 HERC6 HLA-A HLA-B HLA-C HLA-DQA1 HLA-F ID1 IFI27 IFI30 IFI35 IFI44 IFI44L IFI6 IFIH1
IFIT1 IFIT3 IFIT5 IFT25 IGFBP6 IL1B IL1RN INA INPP1 IPO13 IRAK1 IRF1 IRF7 IRF9 ISG15 JAG1 JOSD1 KCNJ2 KDSR KLF10 KRT5 KRT8 LAGE3 LAMP3 LGALS3
LGALS3BP LIMK2 LRPAP1 LTB LY96 LYPLA2 MAF MAFB MAGEA3 MAGEA6 MAP2K1 MAP7D1 MARCKSL1 MEA1 MICALL1 MLLT11 MMP12 MOXD1 MSMB MX1 MX2 MYBPC1 MYCL MYD88 NAT1
NEFH NEU1 NINJ1 NKX3-1 NPEPL1 NPY OAS1 OAS2 OAS3 P4HTM PAQR3 PCP4 PERP PI3 PLK2 PMAIP1 PNP POLE3 POLR2H POLR2L PPIF PPP1R3C PRSS23 PSAP PSMB8
PSMB9 PSME2 PYCARD QPCT RAB11FIP1 REG1A RELB RFK RGS2 RPS27L RRAGD S100A10 S100A13 S100A14 SALL2 SAT1 SCAND1 SCG2 SCO2 SCPEP1 SDC4 SELENOP SERPINB5 SESN1 SFN
SGK1 SIGLEC15 SIK1 SLBP SLC10A3 SLC25A4 SLC35E3 SNAI2 SRPX STAT1 SYNGR2 TAP1 TIGAR TKTL1 TM2D3 TM7SF2 TMC5 TMEM158 TMEM164 TNFRSF10B TOB1 TOR3A TP53 TP53I3 TRAPPC4
TRIAP1 TRIM21 TRIM22 TRIM29 TRIM8 TSPAN6 TST TXLNA UBE2A UBE2D1 UCP2 VAMP1 VAT1 VDR VTCN1 ZBTB18 ZDHHC4 ZFP36L1 ZMAT3 ZNF232

Down-regulated or lower (245):
DNAJC1, NCOA2, TCF12, MYCBP2, ELANE, IGF2BP2, MYO10, NR2F2, TPM4, KIF14, RAP1GDS1, ST7, CLTC, PICALM, RAPGEF2, ARFGEF1, ASPM, MUC5B, SFRP1, TRIM24, MAP7, FXR1, MDFIC, HMGA2, PIK3CB,
CDK6, GYPC, SOX11, SETD5, ELP4, ME1, NETO2, TNFSF4, PPP1R12A, ECPAS, PTK2, AMMECR1, UGP2, TTC28, FAM171A1, NEDD4, ZC3HAV1, PBK, SLC7A11, KLF6, LYRM4, RMND1, RRBP1, FN1, MAP3K4,
MBNL2, SCRG1, CHD7, ATF6, ITGB5, NBAS, ROCK2, CBLB, SLC25A13, COG5, ARHGAP15, SETD2, PPP2R3C, NCK2, MSRA, TBCD, AKAP9, NDUFS4, ANK2, ZHX2, ADK, FRYL, SLC17A3, ARID4B, USP24,
IRX5, LAMC1, PROM1, NEDD9, ASCC3, NRCAM, JMJD6, NUP205, TIMP3, NOTCH2, CLOCK, DENND1B, SLC38A6, SYNE1, SPATS2L, LEPR, CEP350, BBX, MAN1A2, EPB41L2, CEACAM6, NF1, GALNT7, EPS8, CDH2,
BLMH, BRD7, PLK1, NES, STAG1, FOXJ3, DLGAP5, SLC4A4, DNAJC12, AK4, CREB3L2, ANKRD17, HMOX1, APOD, GNAQ, PTPN12, SLC12A2, INPP4B, NAA15, SUPT3H, LHFPL2, EHBP1, NTS, CST1, QPRT,
DOCK4, COMMD10, PPP2R5E, UBE3C, OXTR, PIP4K2A, SLC39A8, SMYD3, ATXN1, CHCHD3, RHOBTB3, CREBBP, PRKCA, AKAP12, PLA2G2A, IGF2R, LTF, ADCY9, CHD9, WARS2, GRB10, TTK, MNAT1, DIAPH2, JARID2,
ADAM10, MBNL1, SMC4, PHACTR2, CRISP3, VPS28, EFEMP1, COL4A1, EGFR, ZNF148, TFF3, TAB2, TULP4, CSTF3, NTRK2, DDX10, NDNF, HNRNPA2B1, GRIA2, NRP1, STK3, TFPI, ANO10, SMARCC1, PHKB,
WWTR1, CLIC4, NCALD, MAST2, AUTS2, BIRC5, CDK19, GABPB1, NCOR1, MAP4K4, LAMA4, FNDC3B, DOCK10, LPP, PLCB1, NLGN1, GALNT1, VPS13B, SYNE2, PPARG, FUT8, DAB2, CCNC, CASK, VCAM1,
PTER, HBD, DNAJC15, NPR3, RSRC1, ZNF277, KAT6A, UPF2, IGF2BP3, ZEB1, CUL1, CUX1, DST, CNOT4, SATB2, FASN, COL4A2, TOP2B, XYLT1, CRABP1, CEP170, ITFG1, PDSS2, PMP22, SRP72,
CENPF, LPAR1, TXNRD1, PLCB4, TMEM135, A2M, NSF, SEC63, PYCR1, TNKS, ZC3H13, GPHN, MGLL, NNMT, RASA1, FAR2, PFKP, ELOVL6, ZMIZ1, PHIP

Set: Genz-644282
